# Itraconazole-30 mg/kg in Corn Oil-Rat-Liver-1d

Organism: Rattus norvegicus
Source: Enrichr library DrugMatrix
Set type: genes differentially expressed in rat or human cells and tissues after a compound
Resource: https://ntp.niehs.nih.gov/drugmatrix/

Up-regulated or higher (315):
A2m, Aadat, Abcb11, Acaca, Acadvl, Acsl4, Adi1, Agt, Ahcy, Akr1a1, Akr7a3, Amigo3, Anxa5, Apoa1, Araf, Arf4, Arf5, Arg1, Asic3, Tat, Atp5f1a, Atp5f1d, Atp5mc1, Atp5mc3, Atp5mf,
Atp5pb, Atp5po, Banf1, Bckdhb, Bckdk, Bri3, Bsg, Btf3, Bzw1, C1qbp, C5l1, Calm3, Canx, Capn15, Cavin3, Ccdc47, Ccng1, Cd302, Cd3d, Cdo1, Cert1, Cideb, Cisd1, Cisd3, Cited4,
Clu, Cmpk1, Copa, Copb2, Copg1, Cp, Cpt1a, Creg1, Ctsl, Cxcl1, Cyb5a, Cycs, Cyp3a23-3a1, Ddx1, Ddx24, Degs1, Dhdds, Dmgdh, Dnajc3, Dpys, Eci3, Eef1b2, Eef1g, Eif2s1, Eif2s2,
Eif3g, Eif4ebp1, Emc3, Ephx1, Etf1, Ethe1, Fabp2, Fam98a, Farsb, Fasn, Fbp1, Fkbp11, Fkbp1a, Fkbp5, Fmo1, Fmo3, Ftcd, Gabarap, Gadd45a, Gars1, Gchfr, Gdi2, Gfm1, Ghdc, Glod5,
Glyatl2, Gmppa, Gnmt, Grpel1, Gsr, Gstm1, Guk1, Gys2, Hacl1, Hadhb, Herpud1, Higd2a, Hmga2, Hmox1, Hprt1, Hsd17b12, Hsd17b6, HSD3B, Hspa5, Hspa8, Hspb8, Hspe1, Idh3g, Ifit1, Ifit3,
Immt, Inhbe, Irf7, Isyna1, Itih3, Jagn1, Katnbl1, Kdelr1, Kdelr2, Kynu, Lamp1, Lcat, Ldhal1, Ldlr, Lgals3bp, Lman1, LOC679725, Lurap1l, Manf, Map2k5, Mat1a, Mat2b, Mbl1, Mfsd2a, Mgat2,
Mgat3, Micos10, Mrfap1, Mrpl17, Mrps35, Mrps5, Mst1, Mtch2, Naxd, Ncln, Ndufa5, Ndufb11, Ndufb5, Ndufb7, Ndufb8, Ndufs2, Ndufs7, Nedd8, Nipsnap1, Nit1, Nlgn2, Nme1, Nme2, Nnt, Npm1,
Nr1i2, Nrbp2, Nudt21, Nupr1, Oas1k, Orm1, Osbpl9, P4hb, Pabir1, Pacsin3, Park7, Pcbp1, Pcca, Pck1, Perp, Pex14, Pfkfb1, Pgam1, Plaa, Plau, Pmm2, Pnpla2, Pold4, Popdc2, Ppa1,
Ppcs, Ppp1r3c, Ppp2ca, Ppp2r1b, Prdx2, Prkar2a, Proc, Prodh1, Psma1, Psma6, Psmb3, Psmd4, Psmd6, Ptgr1, Puf60, Pyroxd2, Rab29, Rab5if, Rack1, Rai14, Rdh16, Reep6, Retreg1, Rexo2, RGD1561181,
Rnf10, Rpl10, Rpl10a, Rpl18, Rpl23, Rpl29, Rpl32, Rpl39, Rpl6, Rps10, Rps11, Rps17, Rps19, Rps20, Rps3a, Rps5, Rps6, Rps8, Rpsa, Rraga, Rsad2, Sar1b, Sars1, Scp2, Sdhb,
Sdhd, Sds, Sec11a, Sec22b, Selenbp1, Selenow, Sephs2, Serp1, Serpina3m, Serpina3n, Sert1, Shfl, Slc22a18, Slc25a10, Slc25a20, Slc25a3, Slc2a2, Slc37a4, Slc3a2, Slc40a1, Smad5, Smim14, Snw1, Spcs3, Srm,
Srp68, Srsf5, Srxn1, Ssr2, Ssr3, Stap2, Stat1, Stat3, Sult1a1, Sult1b1, Tacr1, Taldo1, Tbca, Timm13, Timm17a, Timm23, Tmbim6, Tmed2, Tmed9, Tmem147, Tmem14c, Tmem205, Tnfrsf9, Tprg1l, Tpt1,
Trappc6a, Tuba1b, Tubb4b, Txn1, Ube2b, Ube2g2, Ubl4a, Ubqln1, Uqcrh, Usp18, Vkorc1, Vmp1, Vps29, Vtn, Yipf5

Down-regulated or lower (285):
Aadac, Abca8a, Abcb6, Abi1, Abtb2, Acaa1b, Acaa2, Acadl, Acadm, Acly, Acox1, Acsl1, Acss2, Adh1c, Adora3, Adtrp, Aif1, Alad, Alb, Alcam, Aldh3a2, Aldh6a1, Amacr, Anapc11, Ang,
Ankrd13c, Anpep, Apcs, Apoa2, Apoc1, Arap1, Asgr1, Atp5mc2, Avpr1a, Baat, Bola1, C1qa, C1qb, C1qc, C1s, C2, C4bpa, C4bpb, C9, Ca3, Carhsp1, Ccdc80, Ccl6, Cd36, Cd74,
Ceacam9, Cela1, Cept1, Ces1c, Ces1e, CES5, Cib2, Clk4, Clpx, Comt, Cops4, Cox7b, Cpb2, Cpn1, Cpq, Crot, Csad, Ctsc, Ctsf, Cxcl12, Cyp1a2, Cyp2a2, Cyp2c11, Cyp2c22, Cyp2c6,
Cyp2e1, Cyp3a18, Cyp4f6, Cyp51, Cyp7a1, Dcxr, Ddc, Decr1, Depp1, Dhtkd1, Dnase1l3, Dram2, Ebp, Echdc1, Echdc2, Egfr, Ehhadh, Ei24, Eif3h, Eif5, Enpep, Enpp3, Erlin1, Etfb, F10,
Fabp1, Fabp7, Fads1, Fads2, Fahd2a, Fam162a, Fbxw5, Fcgrt, Fcna, Fdft1, Fetub, Fmo5, Fth1, G6pc1, Gbe1, Gc, Gck, Gclc, Gjd2, Glul, Gpha2, Grhpr, Gsta2, Gsta3, Gstt3,
Gucy1b2, H1f0, Hacd2, Hadh, Hao2, Hmgcs1, Hnrnpm, Hp, Hrg, Hsd17b10, Hsd17b2, Hspb3, Icam1, Id2, Id3, Idi1, Igfbp3, Il33, Inpp5b, Insig2, Insyn1, Itih4, Itm2c, Kat2b, Kcna2,
Klkb1, Kmo, Lage3, Lamp2, Lamtor1, Ldha, Lhpp, Lipc, LOC100125365, LOC120101643, LOC302085, Lrp1, Ltap1, Macroh2a1, Mgat4b, Mpc1, Msmo1, Mtarc1, Mvd, Nfe2l2, Nit2, Nme3, Npc2, Nr1h4, Nrep,
Nsdhl, Nt5e, Osgin1, Otc, Pah, Papss2, Pdia5, Pecr, Pemt, Pex5, Pgrmc2, Phb2, Pigr, Pkdcc, Plaat3, Plg, Pmvk, Pnrc1, Pon1, Ppp4r3a, Prdx1, Prkd3, Prodh2, Prph, Psma4,
Psma5, Psmb10, Psmb4, Psmc2, Psmc4, Psme1, Psme2, Pxmp2, Rab38, Rarres2, Rbbp7, Rbp1, Rdh11, Reln, Retsat, RGD1564906, RGD1565157, RGD1565889, Rida, Rita1, Rnase4, Rnaset2, Rnf128, Rnls, Rpl12,
Rrp7a, RT1-Da, RT1-DMb, Sc5d, Scarb1, Sccpdh, Sdc2, Selenop, Serf2, Serpina10, Serpina3c, Serpind1, Serping1, Sigmar1, Slc10a1, Slc19a2, Slc22a7, Slc66a2, Slco2b1, Snrnp25, Sod1, Son, Sparc, Spp2, Srd5a1,
St3gal6, Stac3, Stmn1, Stmp1, Stt3b, Sub1, SULT1C1, Sult1e1, Sypl1, Tbce, Tfam, Tln2, Tmem150a, Tmem176a, Tmem256, Tmem53, Tmem97, Tsc22d1, Tst, Txndc15, Tyrobp, Ugdh, Ugp2, Ugt2b15, Upb1,
Urod, Use1, Vamp4, Vegfa, Wfdc2, Xpo7, Zfand6, Zfp260, Zfp36l1, Znrf1
